Organism: Mus musculus
Source: Enrichr library HDSigDB Mouse 2021
Set type: gene signatures collected for Huntington's disease research
Resource: https://www.hdinhd.org/

Genes (82):
- Pcdha4b (protocadherin alpha 4B)
- Ndst3 (N-deacetylase/N-sulfotransferase (heparan glucosaminyl) 3)
- Pcdha8 (protocadherin alpha 8)
- Def8 (differentially expressed in FDCP 8)
- Bcl11b (B cell leukemia/lymphoma 11B)
- Sstr2 (somatostatin receptor 2)
- Il1rapl2 (interleukin 1 receptor accessory protein-like 2)
- Pappa2 (pappalysin 2)
- Lrp1b (low density lipoprotein-related protein 1B)
- Mrps2 (mitochondrial ribosomal protein S2)
- Rprm (reprimo, TP53 dependent G2 arrest mediator candidate)
- Ctcf (CCCTC-binding factor)
- Ccdc136 (coiled-coil domain containing 136)
- Mrpl23 (mitochondrial ribosomal protein L23)
- Trpv2 (transient receptor potential cation channel, subfamily V, member 2)
- Neurod6 (neurogenic differentiation 6)
- Hhip (Hedgehog-interacting protein)
- Pcdhac1 (protocadherin alpha subfamily C, 1)
- Prkd1 (protein kinase D1)
- Pcdhgb1 (protocadherin gamma subfamily B, 1)
- Bbx (bobby sox HMG box containing)
- Parp3 (poly (ADP-ribose) polymerase family, member 3)
- Dennd6b (DENN domain containing 6B)
- Tmem14a (transmembrane protein 14A)
- Cbln1 (cerebellin 1 precursor protein)
- Mdp1 (magnesium-dependent phosphatase 1)
- Fam171a2 (family with sequence similarity 171, member A2)
- Plagl1 (pleiomorphic adenoma gene-like 1)
- Carmil2 (capping protein regulator and myosin 1 linker 2)
- Snx19 (sorting nexin 19)
- Slc18a2 (solute carrier family 18 (vesicular monoamine), member 2)
- Plcl1 (phospholipase C-like 1)
- Hs6st2 (heparan sulfate 6-O-sulfotransferase 2)
- Adcyap1 (adenylate cyclase activating polypeptide 1)
- Trmt9b (tRNA methyltransferase 9B)
- Sulf2 (sulfatase 2)
- Pcdha3 (protocadherin alpha 3)
- Hsd3b9 (hydroxy-delta-5-steroid dehydrogenase, 3 beta- and steroid delta-isomerase 9)
- Pcdha1 (protocadherin alpha 1)
- Fezf2 (Fez family zinc finger 2)
- Pcdha6 (protocadherin alpha 6)
- Ccn2 (cellular communication network factor 2)
- Pcdha9 (protocadherin alpha 9)
- Taf3 (TATA-box binding protein associated factor 3)
- Pcdhgb6 (protocadherin gamma subfamily B, 6)
- Htr2a (5-hydroxytryptamine (serotonin) receptor 2A)
- Samd5 (sterile alpha motif domain containing 5)
- Pcdha7 (protocadherin alpha 7)
- Pcdha11 (protocadherin alpha 11)
- Dennd4b (DENN domain containing 4B)
- Islr2 (immunoglobulin superfamily containing leucine-rich repeat 2)
- Pcdhb7 (protocadherin beta 7)
- Lypd6 (LY6/PLAUR domain containing 6)
- Pcdha2 (protocadherin alpha 2)
- Ostn (osteocrin)
- Gnptab (N-acetylglucosamine-1-phosphate transferase, alpha and beta subunits)
- Ttc5 (tetratricopeptide repeat domain 5)
- Ajm1 (apical junction component 1)
- Mars2 (methionine-tRNA synthetase 2 (mitochondrial))
- Nell1 (NEL-like 1)
- Pcdhac2 (protocadherin alpha subfamily C, 2)
- Etv1 (ets variant 1)
- Dpp8 (dipeptidylpeptidase 8)
- Pcdha10 (protocadherin alpha 10)
- Pcdhb18 (protocadherin beta 18)
- B3glct (beta-3-glucosyltransferase)
- Pcdhga11 (protocadherin gamma subfamily A, 11)
- Gata3 (GATA binding protein 3)
- Rabggta (Rab geranylgeranyl transferase, a subunit)
- Ocrl (OCRL, inositol polyphosphate-5-phosphatase)
- Mnd1 (meiotic nuclear divisions 1)
- Pcdhb17 (protocadherin beta 17)
- Kcnh1 (potassium voltage-gated channel, subfamily H (eag-related), member 1)
- Pcdhb15 (protocadherin beta 15)
- Slc6a4 (solute carrier family 6 (neurotransmitter transporter, serotonin), member 4)
- Coch (cochlin)
- Pcdha5 (protocadherin alpha 5)
- Tmem44 (transmembrane protein 44)
- Plpp5 (phospholipid phosphatase 5)
- Spock1 (sparc/osteonectin, cwcv and kazal-like domains proteoglycan 1)
- Pcdhga3 (protocadherin gamma subfamily A, 3)
- Grm8 (glutamate receptor, metabotropic 8)

Set: Expression In Cortex Of 7 D CTCF cKO Mice GSE38673
Study: GSE38673
